LJP009 HT29 24H-CH5424802-10
Homo sapiens, Enrichr library LINCS L1000 Chem Pert

Set type: genes differentially expressed after treatment with a drug or compound
Resource: https://clue.io/

Up-regulated or higher (35):
TNFSF10, EPHA3, PSAT1, PRAME, CDK5R1, CYP4B1, PSPH, GULP1, TFAP2A, PDE2A, ZNF586, MECOM, ROBO1, SEMA3C, KCNK1, TNNT1, DST, HPGD, TFAP2B, CD9, S100A2, IGF2BP3, MAFF, RGCC, TGFBR2,
ERBB4, RRS1, VIM, BASP1, ESR1, FN1, PCK1, DEFB1, NEDD4L, MAPKAPK5

Down-regulated or lower (30):
CRYAB, CCND2, REG1A, CHMP4A, GOLGA8A, SERPINE2, LCN2, RGS1, BPIFA1, MAOB, PCSK1, NMU, NR2F2, AGT, IGHM, PCNA, CDC20, VAMP1, HBD, S100P, PXDN, KIF20A, ASS1, GAL, BDH1,
GOLGA8H, SLC16A3, CX3CR1, SCG5, IGLV3-19
